LJP009 PC3 24H-saracatinib-0.37
Homo sapiens, Enrichr library LINCS L1000 Chem Pert

Set type: genes differentially expressed after treatment with a drug or compound
Resource: https://clue.io/

Up-regulated or higher (41):
PTGS2, TOB1, GUCY1B1, CYCS, FCMR, CXADR, HOXA5, SLC39A8, TATDN2, C6orf62, CTSK, ZNF274, IER5, GUCY1A1, CYP1B1, GREM1, CAV2, PIGB, ADAMTS1, APOD, EFNB2, SLC1A1, IFRD1, JUN, PTPRK,
SIK1, ADIPOQ, TRPS1, RPL39L, PRKCB, NR4A2, GPRC5A, DDIT4, GFOD1, G0S2, CAV1, ROBO1, PIEZO1, MYH10, AKR1C2, EPCAM

Down-regulated or lower (55):
ABAT, ADIRF, ALDH1A1, ALOX15B, APP, BIN1, CALM3, CCN2, COL3A1, CTNND1, DLK1, EBP, GMPR, GZMB, H1-0, HOPX, IFITM2, IFITM3, IGF2BP3, IGFBP7, KRT14, KRT15, LAPTM4B, MAGEA3, MAGEA6,
MBNL2, MBP, MYBPC1, NEB, NOL3, NRGN, NRN1, NTS, PCP4, PDE4DIP, PEG3, PHLDA1, PLSCR4, PMP22, PPBP, REEP5, RTN2, SELENOP, SERPINA1, SGK1, SLC27A2, SNCA, SPARC, TBC1D4, TENT4A,
TFPI, TNFSF10, TNNT1, TSPAN8, YWHAE
